Organism: Homo sapiens
Source: Enrichr library LINCS L1000 Chem Pert
Set type: genes differentially expressed after treatment with a drug or compound
Resource: https://clue.io/

Up-regulated or higher (43):
ABHD5 ADAM10 AKAP13 ALDOC ASB4 ASPH AURKA BAHD1 BLNK BLOC1S1 C6orf62 CALU CD3G CD4 CD55 CIB2 COG2 CPN2 CSHL1 CYP2A7 DCTD DHRS2 DPF2 FAM222B FN1
GABBR1 HDAC2 HEMK1 HESX1 IFT81 IL16 KIRREL1 NEDD4L NTRK2 NXT1 OR7C1 POLG2 RB1 RBPMS RETREG2 RMC1 SBSPON ZNF839

Down-regulated or lower (65):
- ADCY9 (adenylate cyclase 9)
- ADSL (adenylosuccinate lyase)
- AP1S1 (adaptor related protein complex 1 subunit sigma 1)
- APMAP (adipocyte plasma membrane associated protein)
- AQP1 (aquaporin 1 (Colton blood group))
- ATP1B1 (ATPase Na+/K+ transporting subunit beta 1)
- ATP5MJ (ATP synthase membrane subunit j)
- BAIAP3 (BAI1 associated protein 3)
- BDH2 (3-hydroxybutyrate dehydrogenase 2)
- BEX4 (brain expressed X-linked 4)
- CACNA1I (calcium voltage-gated channel subunit alpha1 I)
- CCDC30 (coiled-coil domain containing 30)
- CD163 (CD163 molecule)
- CDC14B (cell division cycle 14B)
- CDC40 (cell division cycle 40)
- COPS7B (COP9 signalosome subunit 7B)
- CPD (carboxypeptidase D)
- DNMT1 (DNA methyltransferase 1)
- EDA2R (ectodysplasin A2 receptor)
- ENPP1 (ectonucleotide pyrophosphatase/phosphodiesterase 1)
- FAM120A (family with sequence similarity 120 member A)
- FEZ2 (fasciculation and elongation protein zeta 2)
- FSD1 (fibronectin type III and SPRY domain containing 1)
- GNL3L (G protein nucleolar 3 like)
- HLA-DRA (major histocompatibility complex, class II, DR alpha)
- HUNK (hormonally up-regulated Neu-associated kinase)
- HUS1 (HUS1 checkpoint clamp component)
- ICOS (inducible T cell costimulator)
- INPP5B (inositol polyphosphate-5-phosphatase B)
- IPO7 (importin 7)
- ITIH4 (inter-alpha-trypsin inhibitor heavy chain 4)
- KCNK1 (potassium two pore domain channel subfamily K member 1)
- KCNMA1 (potassium calcium-activated channel subfamily M alpha 1)
- KCNQ2 (potassium voltage-gated channel subfamily Q member 2)
- MAP2K7 (mitogen-activated protein kinase kinase 7)
- MPZL1 (myelin protein zero like 1)
- NEU2 (neuraminidase 2)
- NHLRC2 (NHL repeat containing 2)
- NPEPL1 (aminopeptidase like 1)
- NRP2 (neuropilin 2)
- PKLR (pyruvate kinase L/R)
- PLCE1 (phospholipase C epsilon 1)
- PLSCR1 (phospholipid scramblase 1)
- PLSCR2 (phospholipid scramblase 2)
- PLXNA1 (plexin A1)
- PRDM16 (PR/SET domain 16)
- PRR16 (proline rich 16)
- PRX (periaxin)
- RBKS (ribokinase)
- REEP4 (receptor accessory protein 4)
- RFPL2 (ret finger protein like 2)
- RFX1 (regulatory factor X1)
- RPA1 (replication protein A1)
- RPL18 (ribosomal protein L18)
- RREB1 (ras responsive element binding protein 1)
- SERPINB13 (serpin family B member 13)
- SFRP1 (secreted frizzled related protein 1)
- SIKE1 (suppressor of IKBKE 1)
- SLC29A1 (solute carrier family 29 member 1 (Augustine blood group))
- SOX11 (SRY-box transcription factor 11)
- SSTR3 (somatostatin receptor 3)
- TBC1D1 (TBC1 domain family member 1)
- TCP11L1 (t-complex 11 like 1)
- WASHC3 (WASH complex subunit 3)
- ZXDB (zinc finger X-linked duplicated B)

Gene list: CPC002 VCAP 24H-ly 225910-10.0
